Gene set: CPC014 HCC515 6H-BRD-K38615104-10.0
Species: Homo sapiens
Database: Enrichr library LINCS L1000 Chem Pert
Set type: genes differentially expressed after treatment with a drug or compound
Resource: https://clue.io/

Up-regulated or higher (72):
B9D2, COLGALT2, ACAA2, ATP5PO, PDIA5, CRY2, ALOX5AP, AGRN, WSB1, CLEC1B, DRD1, ATXN2L, NRSN2, CD59, IDH2, AURKA, ETV5, IFT81, NTRK2, ANGPT2, TGM2, ATP6V0C, RNPS1, HAT1, APOC4,
IGFBP3, NRP1, DOCK2, IER3IP1, BNC2, CIZ1, IDH3G, CDC14B, COPE, APIP, ASAP3, CDK19, ACTL7A, KNL1, NRTN, BCAT2, RPAIN, FUS, CSF2RA, HBB, KCNQ1, ABCE1, C6orf47, CRTC1, DICER1,
EDA, DPT, TIPARP, CLTA, SEPTIN6, IGF2R, COPZ1, ATP6V0E1, RETREG2, HUS1, AAMDC, G3BP2, ITGAE, PRG4, EEF1D, GNG5, PREPL, LPCAT4, DOCK6, ALDOA, CIB2, HLX

Down-regulated or lower (175):
CAPRIN1, SRGN, EML3, ANKRD10, ARID5B, ARL4D, NNT, CA4, FKSG49, TDRD3, TJAP1, ABCD3, AGRP, SMNDC1, IGF1R, TAPBP, FGFR2, HOPX, ANK1, RAB3GAP1, AKAP13, PHKB, COPS7A, CADM4, ABCD2,
BIN3-IT1, ABCA5, EN1, FDFT1, FAIM, ZNF586, RECK, HLA-C, BTG3, BCR, ANKRD27, ITFG2, APEH, GART, TMEM97, FAM149B1, BHLHE40, EED, CTRL, ATP6V1C1, GPR137, CACNA1I, FBXL12, PSME2, TCF20,
GJB1, TIMP2, BRF2, HSPH1, GNAT1, ECH1, GRIA2, GRIN1, STAT5B, GOSR2, ASMTL-AS1, ADAM22, AURKA, EGFR, TBPL1, COPZ2, FBXO38, CREBBP, ARG2, SPAG7, HROB, NR3C1, ACTN1, ELK4, BLTP2,
PPAT, ANGPTL2, OXA1L, DHRS11, ALX4, TRMT13, EMC7, GALNS, PHGDH, ANXA5, CCL13, CCT8, AUP1, OGFRL1, DMAC2L, KIF14, CCKBR, HCG4B, AMDHD2, GNA12, DNAJC1, ADAM11, C5, DCLK2, CLDN7,
WASHC5, AIPL1, PAN2, HAND2, CYP7B1, CACNG5, ADH5, HIF1AN, DDX3X, HBB, COIL, HEMK1, ATP5F1D, GUCA1A, ZNF629, KDM3A, POU3F2, SLC22A1, CLEC16A, CD6, CLDN9, CLEC7A, ADAMTS7, LIPA, TRMT5,
EIF5A, LPGAT1, DNALI1, TRAM2, ARHGAP35, ABI2, TCF21, RPN1, KCNH1, CYTH1, DCAF8, FOXC2, ARL1, CCR9, AQP1, RASA1, CYP2A7, A1CF, CALU, SH3BP5, GLRA3, CHRNA5, CCND3, FLNB, FAM153A,
AMACR, CSF3R, IGHM, ABCA6, COL10A1, CREBZF, ARMC8, CKB, JMJD6, CEP76, GYPA, HOMER2, CXCR5, APLP2, ARHGAP33, FAM234B, DAP, SMYD3, NRL, MELK, CENPC, DLEU1, HDAC6, EFCAB11, CARMIL1
